CPC006 MCF7 24H-calpeptin-10.0
Homo sapiens, Enrichr library LINCS L1000 Chem Pert

Set type: genes differentially expressed after treatment with a drug or compound
Resource: https://clue.io/

Up-regulated or higher (16):
EGFR CHRD RAD50 MOG P2RY13 WWC2 COMMD8 GGCX HLA-DRA LPAL2 CEP104 CASP6 HEXA KCNJ12 NPAS1 CAPN10

Down-regulated or lower (15):
AASS, ADCK2, AHNAK, AMZ2, AP3S2, BTF3P11, CARMIL1, CEP97, CPED1, CYLD, DSP, ELK4, EXOSC5, HEXIM1, NAXD
